Organism: Homo sapiens
Source: Enrichr library Kinase Perturbations from GEO
Set type: genes differentially expressed after knockdown, knockout, mutation or overexpression of the named gene
Resource: http://www.ncbi.nlm.nih.gov/geo/

Up-regulated or higher (300):
ACBD5, ACSL1, ADSS2, AFG3L2, AGBL3, AHCYL2, AIRIM, AKAP12, ALS2, ANKRD44, ANXA3, ARAP2, ARHGEF12, ARID3B, ARL8A, ARL8B, ARL9, ARMCX5, ATMIN, ATP11A-AS1, ATP5F1E, B3GALT2, BLOC1S2, BLZF1, C21orf91-OT1,
C5orf58, CAMSAP1, CASK, CCDC181, CCDC68, CCDC88C, CCNG1, CDC16, CDS1, CEL, CELSR3, CERS5, CHCHD7, CIAO1, CLPS, COLEC11, CSMD1, CSNK1G3, CST13P, CUTC, CXCR2, CYP3A7, DCAF13, DCAF4L2, DCST2,
DDX53, DENND10, DENND4C, DHRS9, DIPK1A, DNAJB11, DOCK7, DR1, DROSHA, EFHC2, EGFLAM-AS2, ENAH, ENOX1, ENOX2, ERH, FAM226B, FAXC, FBXW2, FGFR1, FOXN2, GAPVD1, GDF15, GFM1, GLIPR1L1, GNAI3,
GNGT2, GPATCH1, GRIA2, GRSF1, GSKIP, GYPA, HCG18, HDDC2, HECTD4, HIVEP1, HNRNPD, HOXB6, HSD17B12, HSPA6, IBTK, ID2B, IDH1, IER5, IFI16, IGH, INHBC, ITPR2, KCMF1, KCNE2, KCNH5,
KCNK17, KIAA1191, KIAA1586, KIF1C, KIF21A, KRIT1, KRT34, KRTAP19-3, LBR, LGALS8, LINC00301, LINC00328, LINC00558, LINC01012, LINC01091, LINC01350, LIPA, LMOD3, LOC100506667, LOC101927159, LOC101927411, LOC101928388, LOC101928700, LOC101928973, LOC101929144,
LOC284561, LOC285000, LOC643711, LOC653602, LONRF1, LPIN2, LRRC57, LY6D, MACF1, MAMDC2-AS1, MAP3K9, ME1, METTL1, METTL5, MGC27382, MISO1, MMADHC, MMP2, MMP20, MON1B, MROH7, MRPL3, MRTFA, MTHFD2L, MTMR6,
MTMR9, MTR, MUSK, MYH7, NAA35, NBDY, NCBP3, NDFIP2, NEK3, NFATC2IP, NKG7, NOL4L, NOTCH1, NR2F1, NRBF2, NUTM2B-AS1, ODAM, ODAPH, OIP5-AS1, OTUD7A, OTULIN, P2RY12, PAIP1, PARVA, PATE1,
PCDH20, PCDHB8, PCP2, PDCD10, PDCD2, PDE8A, PDZD2, PEAK1, PGM2, PHYHIPL, PIGX, PIK3C2B, PITRM1-AS1, PLA2R1, PLEKHA8, PPARA, PREP, PRO1082, PSMB1, PSMC2, PSME4, PSMF1, PTHLH, PURPL, QRSL1,
RAB1A, RAB30-DT, RAB9BP1, RAP2B, RBM33, RDH14, RGS1, RHBDD1, RILPL1, RNF2, RPL27, RPL6, RPL7, RPS13, RPS18, RPS20, RPS26, RRAGD, RUNDC3A, SAA4, SAMD12, SCG2, SEC23B, SEC31A, SENP6,
SESN1, SGTB, SH3PXD2A, SHMT1, SKIL, SLC22A23, SLC25A3, SLC25A43, SLC25A46, SLC25A51, SLC35F5, SLC35G1, SLC3A1, SLC4A10, SNRPN, SNX25, SNX32, SON, SPATA6, SPG11, SPPL3, SRP72, SST, STATH, STS,
SV2C, SYCE3, TADA2B, TAF1B, TAF2, TBX20, TF, TIMM21, TMOD2, TNFAIP1, TNFRSF10B, TNFRSF10C, TNFSF13B, TOMM70, TP53BP2, TRDN, TUBA4A, TUSC7, TXNDC15, TXNDC9, TYRO3P, TYSND1, UBE4A, UBR3, UCN3,
UGT2B4, URI1, USF3, VIRMA, VPS53, VSIG10, VSTM2A-OT1, VWDE, WDR82, WFDC10A, XPO4, YIPF4, ZCCHC17, ZFP62, ZMYM5, ZNF252P, ZNF354C, ZNF473CR, ZNF474, ZNF542P, ZNF682, ZNF805, ZNF839, ZNF880, ZSCAN12P1

Down-regulated or lower (300):
TRAF1, TRIM55, AFG1L, TCF20, LOC728084, ZEB1, LOC100128185, PHF23, ZNF425, CACNA1E, RORA, MYF5, IGLV1-40, POLR2H, SOX10, LOC101929504, PPP1R14D, LRRTM4, SLC7A3, CYLC1, ABCA8, FAM170B-AS1, KLHL27, MEOX2, KRTAP2-1,
LINC00923, CASC2, LOC101928525, PNMA8A, MYDGF, GSN-AS1, VKORC1, PRKCZ, GGA1, SERPINB6, GPR137, ARMC9, SLC25A22, MAGEB4, SLC7A4, LOC101927273, LOC200830, TUB, CCBE1, AP2M1, PCDHGC3, PSME3IP1, METTL27, ADAM29, LOC400654,
MAP2K5, MGC4859, CGGBP1, GNAO1-AS1, RASAL2, ESCO2, CPSF4, TEX13B, VWA8-AS1, N4BP2L1, GRK2, ZMYND10, SHC1P1, RPS3, FTL, LOC100506457, LOC642776, CHSY3, TNMD, PNLIPRP2, FAM124A, FLJ34521, IGFBP7-AS1, ATCAY, CFAP43,
SCRG1, SPNS1, ADAMTS9-AS2, DNAAF1, INTS3, GP1BA, INPPL1, SRSF6, IGHMBP2, C1orf115, DDX3Y, CYTL1, POM121L12, GSC, CNTN1, IFNA5, PIEZO1, SCML4, LINC01215, PLIN3, ZNF391, OAZ1, SHOX2, LINC01521, SLC1A6,
VASH1, KCTD7, SAP30L-AS1, IL12RB2, IL23R, STARD10, TAS2R45, SH2D1B, OR1G1, C7orf57, LOC100506563, CPED1, PRDM2, APCDD1L-DT, TLR4, LOC729732, TRAF3IP3, LOC101929073, TNKS, NTRK3, LOC255654, LILRB2, BEST3, GALE, TAS2R7,
TRPM6, LINC00867, ABCC9, NOSTRIN, ARFGAP1, GLRB, ACOT6, LOC149684, FGD2, LOC284080, LOC284912, ZC3H12B, CXCR1, SLC24A4, FOXP2, NOC2L, SACK1F, ATP10D, LOC100507424, AKAP8L, GAD2, SF3B1, SFTA3, SCEL, CCAR1,
EPB41L4A-AS2, GBP6, EOLA1, PSMG3, DRC3, UBL4A, MYRIP, NTM, CCP110, NPR2, AMZ1, KRT38, PCED1A, KMT2A, INF2, STRC, NXPE4, PNMA2, LOC101927151, NID2, LINC01260, RSPH4A, ATAD3A, TAGLN2, SH2B2,
ST3GAL3, ADAM20, LOC101927416, CHST9, CDC14B, TJAP1, MEIOC, ELOCP28, SREK1, LOC100289333, LOC646870, GCK, LOC389199, SLC22A13, THAP7-AS1, KMT2C, LOC100130264, FLJ25758, LOC145845, MAPK12, UBL7, DPM2, FKSG49, C1orf105, TTC41P,
LOC388456, LOC284630, LRRC34, TMED1, RASSF10, AMH, PLXNB1, LINC00102, MFN2, LOC100630918, CALHM2, ZNF397, ABHD12B, ST7-AS2, TCL1A, SMCP, FAM13A, SASS6, FNDC9, TMEM143, ABCA9, DRD2, LILRA6, SCN9A, LINC01561,
ECEL1, PIK3C3, LOC253573, NCF4, TSC22D1-AS1, MAGI3, ZNF660, EOLA2, LOC101927914, PIGR, LOC729164, MBTPS2, RXRB, PYGB, LINC03122, SH3RF2, ARHGEF7-AS2, BUB1, OSBPL6, LINC00567, RAB40C, IL17F, TBX5-AS1, CNGB3, BNC2,
CADPS, ATP10A, FOLH1, PLCD1, ACTR1B, CCDC144CP, TMEM108-AS1, ACSS1, FBLN1, NADK, SH3GL1P2, IGF2BP3, BAIAP3, WWP2, TLL2, LOC100288490, MED31, TM9SF1, AKT2, BIN1, TMEM273, PCK1, NPY2R, HDHD5, MOSPD2,
EIF4A1, KCNT2, OR1I1, PCBP1-AS1, GOLGA2P5, CCDC197, PRY, LOC101928167, CXCL6, ZFY-AS1, LOC284950, FZR1, PTPN22, ZNF837, YIPF2, DNM1P46, NLRP5, GABRA4, TOX3, CCDC30, HOXC8, HHIP, PBX4, NAP1L4, RAB40AL

Gene list: CHEK1_knockdown_142_GSE31912
Study: GSE31912
